# CPC013 PC3 24H-st023431-10.0

Organism: Homo sapiens
Source: Enrichr library LINCS L1000 Chem Pert
Set type: genes differentially expressed after treatment with a drug or compound
Resource: https://clue.io/

Up-regulated or higher (13):
ADAM28, AIMP2, ATP6V0A1, ATXN10, CD320, CD93, CRBN, CYP4F11, EIF2B3, GATA3, MAGI1, NT5C, PRKAR1A

Down-regulated or lower (15):
- ARL6IP1 (ARL6 interacting reticulophagy regulator 1)
- AURKA (aurora kinase A)
- DDX31 (DEAD-box helicase 31)
- EDA2R (ectodysplasin A2 receptor)
- GAPDH (glyceraldehyde-3-phosphate dehydrogenase)
- GZMK (granzyme K)
- ITGA2B (integrin subunit alpha 2b)
- KCNK5 (potassium two pore domain channel subfamily K member 5)
- KRT8P12 (keratin 8 pseudogene 12)
- MVB12B (multivesicular body subunit 12B)
- NR4A2 (nuclear receptor subfamily 4 group A member 2)
- NRIP3 (nuclear receptor interacting protein 3)
- PAGR1 (PAXIP1 associated glutamate rich protein 1)
- RGS5 (regulator of G protein signaling 5)
- ZNF10 (zinc finger protein 10)
